# metoprolol-4508

Organism: Homo sapiens
Source: Harmonizome dataset CMAP Signatures of Differentially Expressed Genes for Small Molecules
Set type: small molecule perturbation
Association: gene-small molecule associations by differential expression of gene following small molecule perturbation
Measurement: gene expression by microarray

Increased expression (99):
ABCB9, ACAN, ACE2, AMPD3, ANP32A-IT1, ARVCF, BMP4, BTG2, C22orf46P, C4BPA, CACNB1, CCDC71, CCP110, CD68, CDK13, CEACAM1, CEL, COL9A3, COPG2IT1, CTBP2, CTNS, CYRIB, CYTH4, DCN, DOK5,
EFR3B, ETNK2, FAM234B, FBXO31, FCN2, FOXG1, FXYD7, GDPD3, GLB1L, GNG3, GPR85, GSTT4, ICOSLG, IFI44L, IFIT1, IFITM1, INKA2, IQCC, IRF9, JUND, KIAA0319L, KMO, LIME1, LOC440895, LTBP4,
MINDY2, MMP10, MMP16, MX1, MX2, NCALD, NCAPH2, NPTX2, NPTXR, NSUN6, OAS1, OAS2, OASL, PDE4DIP, PMFBP1, PPIL2, PRKCE, PROX1, RAB36, RAD51B, RALGPS1, RBPMS, REPS1, RNF125, RPL10,
RPL35A, RUNX1T1, SAMD9, SCN3B, SEMA7A, SFI1, SH3BP2, SLC10A2, SMPDL3B, SNTB1, SPAM1, ST3GAL5, STRN4, STUM, SYN3, TNFSF9, TP53I11, TTC9, UBQLN4, UBR2, WIZ, WNT16, ZNF225, ZNF652

Decreased expression (95):
ACTR8 ATP6V1G2 BCL2L10 BEX1 C1S CCNO CCNT1 CD82 CDHR2 CHM CHRNA10 CLBA1 CLDN14 CNNM1 CNTN1 CPAP CRYGC CYP2B7P DDN ENTPD7 EPHX2 ERN2 EXD3 EXOSC1 FBP1
FBXO2 FGL1 FRMD1 GPRIN2 GRTP1 GTF2A1 H1-3 H1-4 H3C3 H4C3 HIVEP3 HMGB3P1 HOXA7 HOXC5 HPN IL33 KLHL29 KRT31 LDHC LOC100286895 LTC4S LY86 MDM4 MEGF8 MNX1
MRPL44 MTA2 MUC3B NALF1 NPM3 ONECUT2 P2RY6 PAIP2B PDE8B PID1 PLA2G1B PLEKHA2 PLPPR1 PODNL1 PPP1R17 PSMB9 PTGFR PTPRS RASA2 RASSF8 RNF126P1 RSPH14 SAA4 SAYSD1 SMR3A
STIM1 TAF15 TBC1D22B TBC1D8B TEAD1 TEX15 TGFBRAP1 TM6SF1 TNFSF15 TRAPPC14 TUBA3C VPS33A WNT10B WT1-AS ZCWPW1 ZKSCAN8 ZNF214 ZNF442 ZNF571 ZNF639
